# LIN28A OE CD34 HUMAN GSE93256 RNASEQ DOWN

Organism: Homo sapiens
Source: ChEA3 benchmark signatures
Content: genes that go down after a single transcription factor is knocked out, knocked down or overexpressed (GEO study)

Genes (189):
ABCC13, ABCC4, AGPAT4, AHSP, ALAS2, AP2M1, ARL4A, ASAH1, ATP5F1E, ATP6V1B2, AZIN1, B2M, B3GNT2, BCL2L1, BLVRB, BNIP3L, BPGM, CA1, CA2, CAPRIN2, CAT, CCNA2, CD2AP, CD36, CLIC2,
CLN8, CSDE1, CTSB, DAPK1, DDB1, DDIT4, DDX3X, DDX5, EEF1A1, EIF1AX, EIF2S3, EIF5, ENDOD1, EPB41, EPB42, FAM20B, FECH, FHDC1, FKBP8, FOXO3, FZR1, GALNT5, GALNT6, GCNT2, GLRX5,
GLUL, GYPA, GYPB, H1-2, H1-3, H1-4, H1-5, H2AC11, H2AC12, H2AC13, H2AC14, H2AC16, H2AC17, H2AC19, H2AC4, H2AC6, H2AC8, H2BC10, H2BC11, H2BC13, H2BC17, H2BC18, H2BC21, H2BC26, H2BC3,
H2BC4, H2BC5, H2BC8, H2BC9, H3-3B, H3C10, H3C2, H3C3, H3C7, H3C8, H4C11, H4C2, H4C3, H4C4, H4C5, HBB, HBBP1, HBD, HDGF, HEMGN, HLA-A, HMGB2, HMGN2, HPS1, ID2,
INSIG1, ISCA1, JAZF1, KAT2B, KDM5C, KDM6A, KLF13, LONRF2, LPIN2, LRP5, MARCHF8, MBNL2, MCL1, MFHAS1, MORC3, MTPN, MTRNR2L12, MTRNR2L8, MXI1, NCOA4, NFE2, NIBAN1, NRSN1, NUDT4, OSBP2,
PANK3, PPEF2, PPIP5K2, PPP1CB, PPY, RAB3IP, RAD23A, RANBP10, RAP1GAP, RAP2B, RHAG, RHD, RIMBP3C, RIMKLB, RIOK3, RO60, RPL38, RPL9, RPS27, RPS4X, RSAD2, RSRP1, SACK1A, SAMD9, SAMD9L,
SEC22B, SEC62, SESN3, SIAH2, SLC25A37, SLC30A1, SLC40A1, SLC6A19, SNCA, SPTA1, SRSF8, STARD4, STK17B, STOM, SUCO, TAL1, TALDO1, TCEA1P2, TFDP2, TFRC, TMBIM1, TMEM233, TNS1, TNXB, TPM1,
TPT1, TRAK2, TRIM10, TSC22D3, TUBA1B, TXNIP, UBB, VCL, VEGFA, WASH5P, YBX3, YPEL4, ZFAND5, ZFX
